Gene list: Ribociclib_NCI-H596
Species: Homo sapiens
Database: Harmonizome dataset Tahoe Therapeutics Tahoe 100M Perturbation Atlas
Description: Ribociclib perturbation in NCI-H596 cell line (Tahoe Therapeutics)
Set type: drug perturbation
Association: gene-drug perturbation associations by differential expression of gene following drug perturbation
Measurement: gene expression by RNA-seq

Increased expression (90):
- FN1 (fibronectin 1)
- ANKRD11 (ankyrin repeat domain 11)
- SBF2 (SET binding factor 2)
- CCND1 (cyclin D1)
- FTL (ferritin light chain)
- P4HA1 (prolyl 4-hydroxylase subunit alpha 1)
- ZBTB20 (zinc finger and BTB domain containing 20)
- NDRG1 (N-myc downstream regulated 1)
- DNAJC5 (DnaJ heat shock protein family (Hsp40) member C5)
- AKAP12 (A-kinase anchoring protein 12)
- MYOF (myoferlin)
- ARHGAP21 (Rho GTPase activating protein 21)
- HSP90B1 (heat shock protein 90 beta family member 1)
- SEMA3A (semaphorin 3A)
- FNDC3B (fibronectin type III domain containing 3B)
- PRRC2C (proline rich coiled-coil 2C)
- CBFA2T2 (CBFA2/RUNX1 partner transcriptional co-repressor 2)
- SERPINE1 (serpin family E member 1)
- PTK2 (protein tyrosine kinase 2)
- UBE2E2 (ubiquitin conjugating enzyme E2 E2)
- SEPTIN9 (septin 9)
- DST (dystonin)
- COL6A3 (collagen type VI alpha 3 chain)
- UBE2K (ubiquitin conjugating enzyme E2 K)
- HSP90AB1 (heat shock protein 90 alpha family class B member 1)
- SQSTM1 (sequestosome 1)
- FAM13A (family with sequence similarity 13 member A)
- MYCBP2 (MYC binding protein 2)
- LRRFIP1 (LRR binding FLII interacting protein 1)
- FLNB (filamin B)
- UBR5 (ubiquitin protein ligase E3 component n-recognin 5)
- NAP1L1 (nucleosome assembly protein 1 like 1)
- SRPK2 (SRSF protein kinase 2)
- ASPH (aspartate beta-hydroxylase)
- DOCK5 (dedicator of cytokinesis 5)
- NKD1 (NKD inhibitor of Wnt signaling pathway 1)
- SLC25A36 (solute carrier family 25 member 36)
- KMT2C (lysine methyltransferase 2C)
- EEF2 (eukaryotic translation elongation factor 2)
- LDHA (lactate dehydrogenase A)
- OGA (O-GlcNAcase)
- MGAT5 (alpha-1,6-mannosylglycoprotein 6-beta-N-acetylglucosaminyltransferase)
- PCBP2 (poly(rC) binding protein 2)
- NAMPT (nicotinamide phosphoribosyltransferase)
- INHBA (inhibin subunit beta A)
- MACF1 (microtubule actin crosslinking factor 1)
- CANX (calnexin)
- ITCH (itchy E3 ubiquitin protein ligase)
- ERRFI1 (ERBB receptor feedback inhibitor 1)
- HSPA5 (heat shock protein family A (Hsp70) member 5)
- ATXN1 (ataxin 1)
- ARID4B (AT-rich interaction domain 4B)
- NFAT5 (nuclear factor of activated T cells 5)
- PHLDA1 (pleckstrin homology like domain family A member 1)
- KCNMA1 (potassium calcium-activated channel subfamily M alpha 1)
- APP (amyloid beta precursor protein)
- HIVEP2 (HIVEP zinc finger 2)
- MAP4 (microtubule associated protein 4)
- RERE (arginine-glutamic acid dipeptide repeats)
- OSMR (oncostatin M receptor)
- PGK1 (phosphoglycerate kinase 1)
- NPM1 (nucleophosmin 1)
- DLG1 (discs large MAGUK scaffold protein 1)
- PICALM (phosphatidylinositol binding clathrin assembly protein)
- CCNI (cyclin I)
- PDE10A (phosphodiesterase 10A)
- YWHAZ (tyrosine 3-monooxygenase/tryptophan 5-monooxygenase activation protein zeta)
- WSB1 (WD repeat and SOCS box containing 1)
- SPAG9 (sperm associated antigen 9)
- RBPJ (recombination signal binding protein for immunoglobulin kappa J region)
- SMURF2 (SMAD specific E3 ubiquitin protein ligase 2)
- GOLGA4 (golgin A4)
- PDE4D (phosphodiesterase 4D)
- KMT2E (lysine methyltransferase 2E (inactive))
- SLTM (SAFB like transcription modulator)
- CALR (calreticulin)
- RPL11 (ribosomal protein L11)
- SETD5 (SET domain containing 5)
- NUFIP2 (nuclear FMR1 interacting protein 2)
- CTNNA1 (catenin alpha 1)
- SIPA1L3 (signal induced proliferation associated 1 like 3)
- SPTBN1 (spectrin beta, non-erythrocytic 1)
- PSD3 (pleckstrin and Sec7 domain containing 3)
- RPL35A (ribosomal protein L35a)
- RAD51B (RAD51 paralog B)
- SEC31A (SEC31 homolog A, COPII component)
- PTMA (prothymosin alpha)
- ZNF292 (zinc finger protein 292)
- SMURF1 (SMAD specific E3 ubiquitin protein ligase 1)
- IMMP2L (inner mitochondrial membrane peptidase subunit 2)

Decreased expression (100):
EXT1, MT2A, TMSB10, IGF2, TPT1, HMGA2, VIM, VCL, HSP90AA1, RPL34, IFIT2, RPS19, RACK1, RPS12, LRP1B, SP100, ERO1A, RPS25, RAB2A, PKM, UBE2D3, ERGIC1, RTN4, RABGEF1, RPL26,
NALF1, RPLP2, LAMB3, COL5A1, B2M, RBM39, DIAPH2, MYO1E, TRIO, MAML3, CD55, SMYD3, RPS24, PLOD2, EPS8, LOC102724023, EGFR, PRKCA, CXCL8, CDH13, RPLP1, PPFIA1, ITGB1, RPL12, ZCCHC7,
PARD3, DSCAM, KIF5B, NPEPPS, HNRNPC, RPL37A, MCL1, RPL19, PPP3CA, HNRNPH1, PUM2, RPS8, RUNX1, GBE1, SAMD4A, MORF4L2, ELL2, EFNA5, SLC2A3, GPRC5A, SLC38A2, USP34, LMNA, PABPC1, RBM25,
RPLP0, MAP4K4, IGFBP3, NIPBL, TXNIP, RPS27A, DCBLD2, POLR2A, ENO1, RPS6, NAV2, EIF1, MED13, WAC, STC1, RPL23, ITGA2, BHLHE40, JMJD1C, MBNL1, HDLBP, N4BP2L2, RICTOR, TOP1, SIK3
